Gene set: genistein-6952
Species: Homo sapiens
Database: Harmonizome dataset CMAP Signatures of Differentially Expressed Genes for Small Molecules
Set type: small molecule perturbation
Association: gene-small molecule associations by differential expression of gene following small molecule perturbation
Measurement: gene expression by microarray

Increased expression (97):
ESR1, PPP2R5B, SLC8B1, SYNM, LTC4S, ULBP2, XK, OSGEPL1, BTD, PTBP3, WSCD1, TK2, S100A11, ZNF571, DYRK3, PTPRF, NEAT1, C14orf93, KATNB1, CYP2R1, RP2, SNAPC2, TMEFF1, ZNF318, KDM4B,
SLC9A3, MDM2, DMPK, ATG3, PRRG2, CACNA1H, SLC22A17, KSR1, CD82, ZNF37BP, PMAIP1, SUGP2, TECTA, PIN4, IFIT5, SGCD, DNAJB9, FGF12, GREB1, PLSCR4, SLC6A8, SLC9A8, CACYBP, MAFF, ANKRD40,
CRTC1, EGR3, HYI, SENP6, OR7E47P, UPF3A, ST3GAL5, BLVRA, AREG, TJAP1, PDE4DIP, CTBS, ZHX3, RARA, ANGPT4, HAUS6, NAV2, FUT4, AKAP7, DNAJB4, JUN, SEMA3B, CUZD1, SNAPC3, FRMPD1,
NUMA1, ASTN2, MIA2, CEP104, GOSR2, SLC6A9, LEFTY2, SIK3, DENND5B, FN1, ARK2N, KRT13, SLC1A4, FAS, OAS3, NGLY1, MRPL44, CHAC1, OASL, RGS10, OGFR, ARHGEF9

Decreased expression (97):
AKR1C3, ANKHD1, ANXA1, ARMC7, ATP7B, BCORL1, BIN3, C11orf68, C5, CCP110, CDKL3, CDKN2AIP, CEMIP2, CHST7, COL9A2, CPPED1, CRY2, CTSK, CYP26A1, DCLRE1A, EEF1AKMT3, EFNA1, EIF5A2, EOGT, EPB41L5,
EYA2, FANCE, FASTKD5, FBRS, GADD45G, GATA4, GNAZ, H2BC10, H2BC4, HINFP, HOXC13, IFNGR2, IL4R, ITGA3, KLF3, LHFPL2, LIN7B, LINC00115, LOC257152, LRRC20, LYPD1, MAP3K6, METTL16, MMP15, MRNIP,
MRPL52, NACA2, NBEAL2, NHERF2, NR2C2, NUAK1, OR7E156P, PANK4, PANX1, PARPBP, PDE12, PDE6C, PDK1, PLCB3, PLEKHM2, PLPP2, POLL, PPIP5K1, PROS1, PTPRU, RAB23, RAB4B, RIPK1, SAMD9, SEMA4A,
SGTA, SLC25A23, STAG3, STARD5, TCTN2, TEDC2, TH, TMC5, TMEM254, TPRA1, TRIM45, TUBGCP5, VASH2, VPS39, WDR19, XAB2, XRCC3, ZBTB48, ZNF226, ZNF276, ZNF408, ZNF675
